Gene set: MGS1236 Murine age9to12wk heart oral dose fatty acid trilinolein PPARalphaKO v WT GSE30495
Species: Mus musculus
Database: Enrichr library SysMyo Muscle Gene Sets
Study: GSE30495
Set type: genes differentially expressed in disease samples or models against controls
Resource: http://sys-myo.rhcloud.com/

Down-regulated or lower (167):
Abcb1a, Abcd3, Abhd1, Acaa2, Acadl, Acadm, Acads, Acadvl, Acat1, Acot1, Acot2, Acox1, Acsl1, Acta1, Adra1b, Agpat2, Agpat3, Alad, Aldh9a1, Ankrd37, Ano10, Aox1, Apbb1, Apex2, Arel1,
Arl2, Armh4, Art4, B230354K17Rik, Baz1a, Bcl2l13, Bdnf, Bhlhb9, Bmpr1a, Bri3bp, Cad, Cat, Ccng2, Cdk18, Cdk6, Chkb, Chpt1, Chrna2, Cidea, Cldnd1, Coq3, Cpox, Cpt2, Creg1, Dcp1a,
Decr1, Deptor, Dhrs4, Dock8, Dsg2, Ech1, Eci1, Eci2, Edn1, Eeig1, Ehhadh, Ell2, Elmod3, Ephx2, Etfa, Etfdh, Fah, Fbp2, Fbxo21, Fgf9, Fitm2, Fkbp10, Fuca2, Gjc1, Gk,
Glo1, Gm10638, Gna12, Gpam, Gpat3, Hadh, Hadha, Hadhb, Hey1, Hmgcs2, Hsd17b11, Hsd17b4, Hsdl2, Hspb6, Iba57, Icam2, Ift70b, Igsf23, Impa2, Kcnv2, Lancl3, Lgals4, Lpcat3, Lrrc39, Mettl28,
Mettl9, Mllt3, Mlycd, Mmd, Mme, Nceh1, Nfe2l1, Arc, Nts, Nudt7, Otud4, P3h4, Pank1, Paqr9, Pcp4l1, Pex11a, Pex19, Pfkfb1, Pgm2, Plaat1, Plbd1, Plin5, Plscr4, Poln, Ppara,
Prr29, Prrg1, Ptp4a1, Ptpn3, Pxmp4, Rab12, Rab9, Rc3h1, Retsat, Rgs2, Rhbdl3, Rmdn1, Rnf152, Saraf, Cd36, Scarb2, Scn4a, Scn4b, Serpine1, Slc17a7, Slc22a5, Slc25a20, Slc25a22, Slc38a2, Slc40a1,
Smpd2, Sox7, St8sia6, Stom, Me1, Tesc, Tfpt, Tmed5, Tmem135, Tmem41a, Tppp, Tshz1, Ube2h, Ucp3, Vldlr, Vwa8, Zdhhc14
